Organism: Homo sapiens
Source: Enrichr library LINCS L1000 Chem Pert
Set type: genes differentially expressed after treatment with a drug or compound
Resource: https://clue.io/

Up-regulated or higher (88):
- AASS (aminoadipate-semialdehyde synthase)
- ALDH3A1 (aldehyde dehydrogenase 3 family member A1)
- ALDOB (aldolase, fructose-bisphosphate B)
- AMT (aminomethyltransferase)
- ANKRD12 (ankyrin repeat domain 12)
- ANKRD36BP2 (ankyrin repeat domain 36B pseudogene 2)
- AP2S1 (adaptor related protein complex 2 subunit sigma 1)
- APOE (apolipoprotein E)
- APOO (apolipoprotein O)
- ARRB2 (arrestin beta 2)
- ATG4B (autophagy related 4B cysteine peptidase)
- B3GALT1 (beta-1,3-galactosyltransferase 1)
- BBX (BBX high mobility group box domain containing)
- BNC2 (basonuclin zinc finger protein 2)
- BSPRY (B-box and SPRY domain containing)
- C1QA (complement C1q A chain)
- C1QB (complement C1q B chain)
- C5 (complement C5)
- CA12 (carbonic anhydrase 12)
- CACNA1D (calcium voltage-gated channel subunit alpha1 D)
- CACYBP (calcyclin binding protein)
- CAPZA2 (capping actin protein of muscle Z-line subunit alpha 2)
- CASKIN2 (CASK interacting protein 2)
- CCL25 (C-C motif chemokine ligand 25)
- CCND2 (cyclin D2)
- CCNF (cyclin F)
- CCR9 (C-C motif chemokine receptor 9)
- CD6 (CD6 molecule)
- CD81 (CD81 molecule)
- CDH15 (cadherin 15)
- CDHR1 (cadherin related family member 1)
- CHI3L1 (chitinase 3 like 1)
- CLN3 (CLN3 lysosomal/endosomal transmembrane protein, battenin)
- CR2 (complement C3d receptor 2)
- CREBL2 (cAMP responsive element binding protein like 2)
- DCLK1 (doublecortin like kinase 1)
- DDX18 (DEAD-box helicase 18)
- DICER1 (dicer 1, ribonuclease III)
- DTL (denticleless E3 ubiquitin protein ligase adapter)
- EML3 (EMAP like 3)
- EP300 (EP300 lysine acetyltransferase)
- EPHA3 (EPH receptor A3)
- EPS8L1 (EPS8 signaling adaptor L1)
- ERGIC3 (ERGIC and golgi 3)
- ERLIN1 (ER lipid raft associated 1)
- ESR1 (estrogen receptor 1)
- FNBP1 (formin binding protein 1)
- FSCN1 (fascin actin-bundling protein 1)
- GDI2 (GDP dissociation inhibitor 2)
- GMCL1 (germ cell-less 1, spermatogenesis associated)
- GPC1 (glypican 1)
- GULP1 (GULP PTB domain containing engulfment adaptor 1)
- HCG4 (HLA complex group 4)
- HEBP1 (heme binding protein 1)
- HLF (HLF transcription factor, PAR bZIP family member)
- HLTF (helicase like transcription factor)
- HNF4G (hepatocyte nuclear factor 4 gamma)
- HNRNPAB (heterogeneous nuclear ribonucleoprotein A/B)
- HPRT1 (hypoxanthine phosphoribosyltransferase 1)
- HSP90B1 (heat shock protein 90 beta family member 1)
- HSPH1 (heat shock protein family H (Hsp110) member 1)
- IFNA2 (interferon alpha 2)
- IGHM (immunoglobulin heavy constant mu)
- LHPP (phospholysine phosphohistidine inorganic pyrophosphate phosphatase)
- LOXL1 (lysyl oxidase like 1)
- MAPKAPK5-AS1 (MAPKAPK5 antisense RNA 1)
- MELK (maternal embryonic leucine zipper kinase)
- MPIG6B (megakaryocyte and platelet inhibitory receptor G6b)
- NREP (neuronal regeneration related protein)
- NUSAP1 (nucleolar and spindle associated protein 1)
- PHGDH (phosphoglycerate dehydrogenase)
- POLD4 (DNA polymerase delta 4, accessory subunit)
- POLG2 (DNA polymerase gamma 2, accessory subunit)
- PTK2B (protein tyrosine kinase 2 beta)
- REEP5 (receptor accessory protein 5)
- REG1CP (regenerating family member 1 gamma, pseudogene)
- RFC2 (replication factor C subunit 2)
- RFX1 (regulatory factor X1)
- RIMS2 (regulating synaptic membrane exocytosis 2)
- RITA1 (RBPJ interacting and tubulin associated 1)
- SH3BP5 (SH3 domain binding protein 5)
- SMC1A (structural maintenance of chromosomes 1A)
- SRPK3 (SRSF protein kinase 3)
- SYNGR3 (synaptogyrin 3)
- TCERG1 (transcription elongation regulator 1)
- TRAPPC11 (trafficking protein particle complex subunit 11)
- VIPAS39 (VPS33B interacting protein, apical-basolateral polarity regulator, spe-39 homolog)
- ZNF586 (zinc finger protein 586)

Down-regulated or lower (43):
ACTR5, AMPD3, ANAPC5, APOBEC3A, ARID3B, BTF3P11, CCDC33, CFAP68, CMPK1, COPB2, COPS8, CPOX, CUL4B, CYP1A2, DAXX, DYRK2, EID1, ELAVL1, EYA2, GFPT1, GRIN1, HUNK, HUS1, IDH3G, IFT74,
ITFG1, KRT31, LRPAP1, NOS3, NRP1, NTRK2, NUS1P3, PHC1, PIP4K2A, PLCB3, PPFIBP2, PWP1, RECK, STEAP1B, SYNRG, TERF2IP, TP53BP1, YRDC

Gene set: CPC012 HT29 6H-st056792-10.0
